LJP005 SKBR3 3H-mitoxantrone-0.12
Homo sapiens, Enrichr library LINCS L1000 Chem Pert

Set type: genes differentially expressed after treatment with a drug or compound
Resource: https://clue.io/

Up-regulated or higher (45):
ALOX5 ALOX5AP AQP3 CCL2 CD1E CD74 CDKN1C CSTA CXCL8 CYBB CYP1B1 DAB2 DCN DLK1 EMX2 FOLR1 GSTP1 ICAM1 IER3 IFITM1 IGFBP2 IGFBP6 KCTD12 KLF4 KRT14
LYZ NFKBIA NPRL2 P3H2 PDZK1IP1 PIP PTGIS RETREG1 RNASE1 SGK1 SHTN1 SLC39A8 SNX10 SPP1 TGFBR3 TNFAIP3 WFDC2 WT1 XIST ZFP36

Down-regulated or lower (30):
- AGR2 (anterior gradient 2, protein disulphide isomerase family member)
- APOC3 (apolipoprotein C3)
- AURKA (aurora kinase A)
- BASP1 (brain abundant membrane attached signal protein 1)
- CCNF (cyclin F)
- COL15A1 (collagen type XV alpha 1 chain)
- COTL1 (coactosin like F-actin binding protein 1)
- CPE (carboxypeptidase E)
- DDX3Y (DEAD-box helicase 3 Y-linked)
- FGA (fibrinogen alpha chain)
- FOLR1 (folate receptor alpha)
- GREM1 (gremlin 1, DAN family BMP antagonist)
- HAL (histidine ammonia-lyase)
- HHEX (hematopoietically expressed homeobox)
- INHBB (inhibin subunit beta B)
- LAMC1 (laminin subunit gamma 1)
- NR2F6 (nuclear receptor subfamily 2 group F member 6)
- PDIA3 (protein disulfide isomerase family A member 3)
- PIK3C2B (phosphatidylinositol-4-phosphate 3-kinase catalytic subunit type 2 beta)
- PTCH1 (patched 1)
- RAP2A (RAP2A, member of RAS oncogene family)
- RFX5 (regulatory factor X5)
- RHOV (ras homolog family member V)
- RND3 (Rho family GTPase 3)
- RPS4Y1 (ribosomal protein S4 Y-linked 1)
- S100P (S100 calcium binding protein P)
- SFRP1 (secreted frizzled related protein 1)
- SORD (sorbitol dehydrogenase)
- SPINK1 (serine peptidase inhibitor Kazal type 1)
- TARBP1 (tRNA guanosine 2 -O-methyltransferase TARBP1)
